Organism: Homo sapiens
Source: Enrichr library LINCS L1000 Chem Pert
Set type: genes differentially expressed after treatment with a drug or compound
Resource: https://clue.io/

Up-regulated or higher (60):
- AAK1 (AP2 associated kinase 1)
- ABCA5 (ATP binding cassette subfamily A member 5)
- ABCA6 (ATP binding cassette subfamily A member 6)
- ACKR4 (atypical chemokine receptor 4)
- APEH (acylaminoacyl-peptide hydrolase)
- ATG12 (autophagy related 12)
- ATP6V0C (ATPase H+ transporting V0 subunit c)
- BAHD1 (bromo adjacent homology domain containing 1)
- BMAL1 (basic helix-loop-helix ARNT like 1)
- C5 (complement C5)
- CD33 (CD33 molecule)
- CFH (complement factor H)
- CNNM3 (cyclin and CBS domain divalent metal cation transport mediator 3)
- CTBP2 (C-terminal binding protein 2)
- DNTTIP2 (deoxynucleotidyltransferase terminal interacting protein 2)
- DSG2 (desmoglein 2)
- EIF4B (eukaryotic translation initiation factor 4B)
- FASTKD5 (FASTK mitochondrial RNA regulator 5)
- FOXG1 (forkhead box G1)
- FPGS (folylpolyglutamate synthase)
- GLO1 (glyoxalase I)
- GNG11 (G protein subunit gamma 11)
- GPC4 (glypican 4)
- HDC (histidine decarboxylase)
- HNRNPA3 (heterogeneous nuclear ribonucleoprotein A3)
- HTR2C (5-hydroxytryptamine receptor 2C)
- HTR3A (5-hydroxytryptamine receptor 3A)
- HTRA1 (HtrA serine peptidase 1)
- IFNA2 (interferon alpha 2)
- IL13RA1 (interleukin 13 receptor subunit alpha 1)
- ITGA1 (integrin subunit alpha 1)
- ITGA10 (integrin subunit alpha 10)
- ITGA2B (integrin subunit alpha 2b)
- ITGB3 (integrin subunit beta 3)
- KLHL26 (kelch like family member 26)
- KRT31 (keratin 31)
- LHCGR (luteinizing hormone/choriogonadotropin receptor)
- LMO4 (LIM domain only 4)
- MACF1 (microtubule actin crosslinking factor 1)
- MARS1 (methionyl-tRNA synthetase 1)
- MBNL1 (muscleblind like splicing regulator 1)
- MTHFD2 (methylenetetrahydrofolate dehydrogenase (NADP+ dependent) 2, methenyltetrahydrofolate cyclohydrolase)
- NFIB (nuclear factor I B)
- NR2C2 (nuclear receptor subfamily 2 group C member 2)
- NR2E1 (nuclear receptor subfamily 2 group E member 1)
- NUSAP1 (nucleolar and spindle associated protein 1)
- OSM (oncostatin M)
- OTOF (otoferlin)
- PPFIBP2 (PPFIB scaffold protein 2)
- PPIA (peptidylprolyl isomerase A)
- PROM1 (prominin 1)
- PYGL (glycogen phosphorylase L)
- RAB11FIP2 (RAB11 family interacting protein 2)
- RASA1 (RAS p21 protein activator 1)
- TMX1 (thioredoxin related transmembrane protein 1)
- TNS2 (tensin 2)
- WDR7 (WD repeat domain 7)
- ZNF821 (zinc finger protein 821)
- ZNF83 (zinc finger protein 83)
- ZNF91 (zinc finger protein 91)

Down-regulated or lower (33):
- SLC19A4P (solute carrier family 19 member 4, pseudogene)
- MYO1F (myosin IF)
- CD24 (CD24 molecule)
- CORO1A (coronin 1A)
- CBLB (Cbl proto-oncogene B)
- ACAA2 (acetyl-CoA acyltransferase 2)
- BFSP1 (beaded filament structural protein 1)
- TMEM258 (transmembrane protein 258)
- CD164 (CD164 molecule)
- NFIL3 (nuclear factor, interleukin 3 regulated)
- ABCC6 (ATP binding cassette subfamily C member 6)
- CDK5RAP3 (CDK5 regulatory subunit associated protein 3)
- CXCL2 (C-X-C motif chemokine ligand 2)
- CYSLTR2 (cysteinyl leukotriene receptor 2)
- DICER1 (dicer 1, ribonuclease III)
- ASAP3 (ArfGAP with SH3 domain, ankyrin repeat and PH domain 3)
- CCL8 (C-C motif chemokine ligand 8)
- ABCC8 (ATP binding cassette subfamily C member 8)
- PHKG2 (phosphorylase kinase catalytic subunit gamma 2)
- AIMP2 (aminoacyl tRNA synthetase complex interacting multifunctional protein 2)
- NRCAM (neuronal cell adhesion molecule)
- RFC2 (replication factor C subunit 2)
- ADAM17 (ADAM metallopeptidase domain 17)
- KXD1 (KxDL motif containing 1)
- ANKRD2 (ankyrin repeat domain 2)
- GTF2E2 (general transcription factor IIE subunit 2)
- IDH2 (isocitrate dehydrogenase (NADP(+)) 2)
- ITIH4 (inter-alpha-trypsin inhibitor heavy chain 4)
- IFT74 (intraflagellar transport 74)
- CSNK1A1 (casein kinase 1 alpha 1)
- COPZ1 (coat protein complex I subunit zeta 1)
- PRKCI (protein kinase C iota)
- IL1R1 (interleukin 1 receptor type 1)

Set: CPC019 HA1E 6H-BRD-K99380810-10.0
